Organism: Homo sapiens
Source: Enrichr library LINCS L1000 Chem Pert
Set type: genes differentially expressed after treatment with a drug or compound
Resource: https://clue.io/

Up-regulated or higher (92):
- A2M (alpha-2-macroglobulin)
- ACSL1 (acyl-CoA synthetase long chain family member 1)
- AGR2 (anterior gradient 2, protein disulphide isomerase family member)
- ANK2 (ankyrin 2)
- ANKRD10 (ankyrin repeat domain 10)
- ARG2 (arginase 2)
- ARID5B (AT-rich interaction domain 5B)
- ASNS (asparagine synthetase (glutamine-hydrolyzing))
- ATF3 (activating transcription factor 3)
- BLNK (B cell linker)
- BTG2 (BTG anti-proliferation factor 2)
- CADM1 (cell adhesion molecule 1)
- CCL19 (C-C motif chemokine ligand 19)
- CDK5RAP3 (CDK5 regulatory subunit associated protein 3)
- CFI (complement factor I)
- COCH (cochlin)
- CRISP3 (cysteine rich secretory protein 3)
- CRYBG1 (crystallin beta-gamma domain containing 1)
- CXADR (CXADR cell adhesion molecule)
- CXCL2 (C-X-C motif chemokine ligand 2)
- CXCL3 (C-X-C motif chemokine ligand 3)
- DDIT3 (DNA damage inducible transcript 3)
- DDIT4 (DNA damage inducible transcript 4)
- DEPP1 (DEPP autophagy regulator 1)
- DUSP1 (dual specificity phosphatase 1)
- EGR1 (early growth response 1)
- F3 (coagulation factor III, tissue factor)
- FHL1 (four and a half LIM domains 1)
- FKBP14 (FKBP prolyl isomerase 14)
- GADD45A (growth arrest and DNA damage inducible alpha)
- GADD45B (growth arrest and DNA damage inducible beta)
- GARRE1 (granule associated Rac and RHOG effector 1)
- GATA3 (GATA binding protein 3)
- GPM6B (glycoprotein M6B)
- GRB7 (growth factor receptor bound protein 7)
- H2BC12 (H2B clustered histone 12)
- H2BC5 (H2B clustered histone 5)
- H2BC8 (H2B clustered histone 8)
- HERPUD1 (homocysteine inducible ER protein with ubiquitin like domain 1)
- IFRD1 (interferon related developmental regulator 1)
- IGF2BP3 (insulin like growth factor 2 mRNA binding protein 3)
- ITPR2 (inositol 1,4,5-trisphosphate receptor type 2)
- JUN (Jun proto-oncogene, AP-1 transcription factor subunit)
- KDM5A (lysine demethylase 5A)
- KHDC4 (KH domain containing 4, pre-mRNA splicing factor)
- KLF5 (KLF transcription factor 5)
- KLF6 (KLF transcription factor 6)
- LPL (lipoprotein lipase)
- MBNL2 (muscleblind like splicing regulator 2)
- MMP7 (matrix metallopeptidase 7)
- MT1E (metallothionein 1E)
- MT1F (metallothionein 1F)
- MT1G (metallothionein 1G)
- MT1H (metallothionein 1H)
- MT1HL1 (metallothionein 1H like 1)
- MT1M (metallothionein 1M)
- MT1X (metallothionein 1X)
- NDRG1 (N-myc downstream regulated 1)
- NEDD9 (neural precursor cell expressed, developmentally down-regulated 9)
- NEFL (neurofilament light chain)
- NR1H2 (nuclear receptor subfamily 1 group H member 2)
- NRCAM (neuronal cell adhesion molecule)
- NUPR1 (nuclear protein 1, transcriptional regulator)
- PAWR (pro-apoptotic WT1 regulator)
- PECR (peroxisomal trans-2-enoyl-CoA reductase)
- PEG3 (paternally expressed 3)
- PHGDH (phosphoglycerate dehydrogenase)
- PLOD2 (procollagen-lysine,2-oxoglutarate 5-dioxygenase 2)
- PMAIP1 (phorbol-12-myristate-13-acetate-induced protein 1)
- PNMA2 (PNMA family member 2)
- PSAT1 (phosphoserine aminotransferase 1)
- RCAN1 (regulator of calcineurin 1)
- RGS1 (regulator of G protein signaling 1)
- RHOB (ras homolog family member B)
- RPL38 (ribosomal protein L38)
- RSRP1 (arginine and serine rich protein 1)
- SAT1 (spermidine/spermine N1-acetyltransferase 1)
- SCG2 (secretogranin II)
- SCGB1D2 (secretoglobin family 1D member 2)
- SCGB2A2 (secretoglobin family 2A member 2)
- SLC35A3 (solute carrier family 35 member A3)
- SLC5A3 (solute carrier family 5 member 3)
- SYBU (syntabulin)
- TCIM (transcriptional and immune response regulator)
- TNS3 (tensin 3)
- TRA2A (transformer 2 alpha homolog)
- TSC22D3 (TSC22 domain family member 3)
- TUFT1 (tuftelin 1)
- TXNIP (thioredoxin interacting protein)
- UPP1 (uridine phosphorylase 1)
- VEGFA (vascular endothelial growth factor A)
- ZDHHC6 (zDHHC palmitoyltransferase 6)

Down-regulated or lower (33):
- ADO (2-aminoethanethiol dioxygenase)
- CASP2 (caspase 2)
- CCND1 (cyclin D1)
- CD200 (CD200 molecule)
- CD58 (CD58 molecule)
- CEACAM6 (CEA cell adhesion molecule 6)
- CLCA4 (chloride channel accessory 4)
- COL1A1 (collagen type I alpha 1 chain)
- CPB1 (carboxypeptidase B1)
- DDX10 (DEAD-box helicase 10)
- EDNRA (endothelin receptor type A)
- ELMO1 (engulfment and cell motility 1)
- HMGA1 (high mobility group AT-hook 1)
- ID2 (inhibitor of DNA binding 2)
- IFITM3 (interferon induced transmembrane protein 3)
- KLF4 (KLF transcription factor 4)
- KLK6 (kallikrein related peptidase 6)
- LMO2 (LIM domain only 2)
- MNDA (myeloid cell nuclear differentiation antigen)
- NT5E (5'-nucleotidase ecto)
- NTS (neurotensin)
- PRSS2 (serine protease 2)
- PXDN (peroxidasin)
- RAB31 (RAB31, member RAS oncogene family)
- S100A9 (S100 calcium binding protein A9)
- SH2B3 (SH2B adaptor protein 3)
- SIGMAR1 (sigma receptor chaperone 1)
- TBP (TATA-box binding protein)
- TIMP1 (TIMP metallopeptidase inhibitor 1)
- TPM2 (tropomyosin 2)
- UBE3C (ubiquitin protein ligase E3C)
- VCAN (versican)
- ZMIZ1 (zinc finger MIZ-type containing 1)

Set: LJP005 SKBR3 3H-CP466722-10
